# 3-nitropropionic acid-6367

Organism: Homo sapiens
Source: Harmonizome dataset CMAP Signatures of Differentially Expressed Genes for Small Molecules
Set type: small molecule perturbation
Association: gene-small molecule associations by differential expression of gene following small molecule perturbation
Measurement: gene expression by microarray

Increased expression (99):
ACE2 ADAM28 ADAMTS5 AK1 AKT3 AMPD1 ARL4C ARRB1 BAZ2A BGN CASQ2 CBFA2T2 CD52 CDC5L CES1 COL17A1 COL9A3 CROCCP3 CSF1 CXCR6 CYP2A7 DNAI2 DNASE1L2 DOC2B DYM
ERG28 ETV1 FAM30A FAM76A FHL1 FLOT1 FRMD1 GPX2 HRH3 IFNW1 IGFALS IGHG1 IL11 IL23A ITPR2 KALRN KCNMB4 KLRG1 LAT2 LENEP LRP2 LY6G6C MAPK8 MAPK8IP1 MCAM
MED20 MFAP3 MIR9-1HG MMP8 MS4A1 MUC6 NEDD4L NEUROD4 NPAS3 NTF3 NXPH3 OLFM1 OLIG2 OR2H2 OSBP2 PHLDB1 PIGC PIK3CD PLAU POM121L2 PRB1 PRKAR2A S100A12 S100A13 SHOX2
SIX3 SLC11A1 SLC4A4 SLC66A3 SNCA SNPH SOAT2 SOS2 STMN1 STOML1 SUGP1 TAOK1 TCF20 TENM1 TMEM259 TNNT2 TP63 TRMT44 TRPM8 TUBBP5 VCL VGLL3 WNT2B ZBTB20

Decreased expression (97):
BEST2, BTNL2, C1QTNF1, CCL16, CCRL2, CCZ1, CD74, CLEC4E, CLIP2, CLSTN2, CNTNAP1, COL9A1, CPLX2, CRISP2, CT55, CXXC4, DCBLD2, DEPDC5, EPHB6, ETV4, EXTL1, F2RL3, FGL1, FLJ21369, GMPR,
GNG7, GNGT1, GPR3, GTPBP10, H2AP, H2BC3, HEYL, HS3ST3A1, HSF4, HYMAI, IBSP, ICOS, IDI2-AS1, KCNA5, KCNS1, KHDRBS3, KLF13, KLK12, LIM2, LIME1, LIMS2, LOC284244, LONRF3, LRCH1, LSP1,
MADCAM1, MALL, MBNL3, MEGF8, MMP10, MUC2, MXRA8, MYLK, NLGN1, NNAT, NPPA, NPR3, NTN3, OR2B6, PARP3, PAX1, PCDHGA8, PEAK1, PIN1P1, PLG, PSAT1, PSCA, PSG4, PTPRN, RASSF2,
RPS2P45, RWDD3, SDS, SIX1, SLC16A4, SLC28A1, SLC9A3, SPINK5, SPTBN5, STMN4, TERT, TM4SF5, TMEM8B, TMPRSS4, TNFSF9, TRAPPC14, TRDMT1, TRIM58, WWC2, ZAP70, ZNF134, ZNF506
